CPC012 PC3 24H-BRD-K28610502-10.0
Homo sapiens, Enrichr library LINCS L1000 Chem Pert

Set type: genes differentially expressed after treatment with a drug or compound
Resource: https://clue.io/

Up-regulated or higher (53):
NOS3, INTS3, EHMT1, DPM2, HLA-DRA, CDC14B, CTRB2, NPHP4, AHNAK, ATF1, EMC7, RAP1GAP, ARHGAP19, CD3E, DUSP22, CREB3L1, TMEM230, CCL5, SYK, HNRNPH3, CDKN2D, CEP72, ATXN10, ENPP1, CLDN7,
ARHGEF18, DIPK2B, TMEM106C, DNAI2, ARID5B, ABHD2, EPRS1, ADH5, OR2B2, ARIH1, ADRA1A, ARHGAP28, ALDH3A1, AQP1, BMP10, EHD1, CTAGE11P, FAM149B1, ASCC3, APMAP, CCL17, CDKN2A, CA5BP1, HOXA11, CHMP1B,
CNPY2, AKT1, APOE

Down-regulated or lower (10):
CRB1, CREBBP, DNAH6, HTR1D, IFT81, MAPKAPK2, MOG, P2RY13, PRR16, STAT5B
